CRCGN016_MCF10A.TP53.M_24H:A21
Homo sapiens, Harmonizome dataset Carcinogenome Chemical Perturbation Carcinogenicity Signatures

n-hydroxy-2-acetylamino?fluorene 11.1 um perturbation at 24 h in MCF10A.TP53.M (Carcinogenome)

Set type: small molecule perturbation
Association: gene-small molecule perturbation associations by differential expression of gene following small molecule perturbation
Measurement: gene expression by L1000 assay

Increased expression (122):
- MTHFD2 (methylenetetrahydrofolate dehydrogenase (NADP+ dependent) 2, methenyltetrahydrofolate cyclohydrolase)
- PCK2 (phosphoenolpyruvate carboxykinase 2, mitochondrial)
- PTGS2 (prostaglandin-endoperoxide synthase 2)
- CHAC1 (ChaC glutathione specific gamma-glutamylcyclotransferase 1)
- ASNS (asparagine synthetase (glutamine-hydrolyzing))
- AARS1 (alanyl-tRNA synthetase 1)
- SLC1A4 (solute carrier family 1 member 4)
- PSAT1 (phosphoserine aminotransferase 1)
- EIF4EBP1 (eukaryotic translation initiation factor 4E binding protein 1)
- PHGDH (phosphoglycerate dehydrogenase)
- YARS1 (tyrosyl-tRNA synthetase 1)
- TXLNA (taxilin alpha)
- CHIC2 (cysteine rich hydrophobic domain 2)
- CARS1 (cysteinyl-tRNA synthetase 1)
- AGL (amylo-alpha-1,6-glucosidase and 4-alpha-glucanotransferase)
- SHMT2 (serine hydroxymethyltransferase 2)
- XPOT (exportin for tRNA)
- FHL2 (four and a half LIM domains 2)
- CEBPG (CCAAT enhancer binding protein gamma)
- TRIB3 (tribbles pseudokinase 3)
- SARS1 (seryl-tRNA synthetase 1)
- PYCR1 (pyrroline-5-carboxylate reductase 1)
- DNAJB2 (DnaJ heat shock protein family (Hsp40) member B2)
- RELB (RELB proto-oncogene, NF-kB subunit)
- ATF4 (activating transcription factor 4)
- TBX2 (T-box transcription factor 2)
- TICAM1 (TIR domain containing adaptor molecule 1)
- GFOD1 (Gfo/Idh/MocA-like oxidoreductase domain containing 1)
- TERF2IP (TERF2 interacting protein)
- WARS1 (tryptophanyl-tRNA synthetase 1)
- PMAIP1 (phorbol-12-myristate-13-acetate-induced protein 1)
- HMOX1 (heme oxygenase 1)
- SLC3A2 (solute carrier family 3 member 2)
- SLC1A5 (solute carrier family 1 member 5)
- KIF5C (kinesin family member 5C)
- ST6GALNAC2 (ST6 N-acetylgalactosaminide alpha-2,6-sialyltransferase 2)
- NIBAN1 (niban apoptosis regulator 1)
- LOC128125814 (uncharacterized LOC128125814)
- TCEA2 (transcription elongation factor A2)
- MARS1 (methionyl-tRNA synthetase 1)
- PKIG (cAMP-dependent protein kinase inhibitor gamma)
- STAMBP (STAM binding protein)
- HERC6 (HECT and RLD domain containing E3 ubiquitin protein ligase family member 6)
- VSIG2 (V-set and immunoglobulin domain containing 2)
- TP53BP2 (tumor protein p53 binding protein 2)
- LYRM1 (LYR motif containing 1)
- STUB1 (STIP1 homology and U-box containing protein 1)
- RAP1GAP (RAP1 GTPase activating protein)
- NDEL1 (nudE neurodevelopment protein 1 like 1)
- GADD45B (growth arrest and DNA damage inducible beta)
- STC2 (stanniocalcin 2)
- C2CD2 (C2 calcium dependent domain containing 2)
- LOC102724560 (cystathionine beta-synthase like)
- MUTYH (mutY DNA glycosylase)
- TNIP1 (TNFAIP3 interacting protein 1)
- ZCCHC8 (zinc finger CCHC-type containing 8)
- SLC6A9 (solute carrier family 6 member 9)
- AGR2 (anterior gradient 2, protein disulphide isomerase family member)
- GARS1 (glycyl-tRNA synthetase 1)
- APOL6 (apolipoprotein L6)
- INTS3 (integrator complex subunit 3)
- IFRD1 (interferon related developmental regulator 1)
- WWC3 (WWC family member 3)
- YTHDF1 (YTH N6-methyladenosine RNA binding protein F1)
- VLDLR (very low density lipoprotein receptor)
- SLC7A11 (solute carrier family 7 member 11)
- VPS4A (vacuolar protein sorting 4 homolog A)
- LRP10 (LDL receptor related protein 10)
- CDPF1 (cysteine rich DPF motif domain containing 1)
- PPARG (peroxisome proliferator activated receptor gamma)
- ELAC2 (elaC ribonuclease Z 2)
- G0S2 (G0/G1 switch 2)
- CALCB (calcitonin related polypeptide beta)
- AKAP17A (A-kinase anchoring protein 17A)
- TXNRD1 (thioredoxin reductase 1)
- NCBP3 (nuclear cap binding subunit 3)
- GTPBP2 (GTP binding protein 2)
- ERP29 (endoplasmic reticulum protein 29)
- GNA15 (G protein subunit alpha 15)
- RGS2 (regulator of G protein signaling 2)
- LCAT (lecithin-cholesterol acyltransferase)
- GLRX (glutaredoxin)
- SHFL (shiftless antiviral inhibitor of ribosomal frameshifting)
- CEMIP2 (cell migration inducing hyaluronidase 2)
- ITPKB (inositol-trisphosphate 3-kinase B)
- TRIT1 (tRNA isopentenyltransferase 1)
- UBE2L6 (ubiquitin conjugating enzyme E2 L6)
- BLCAP (BLCAP apoptosis inducing factor)
- YTHDC1 (YTH N6-methyladenosine RNA binding protein C1)
- DENND2D (DENN domain containing 2D)
- RANGRF (RAN guanine nucleotide release factor)
- PPP1R15A (protein phosphatase 1 regulatory subunit 15A)
- S100P (S100 calcium binding protein P)
- WFS1 (wolframin ER transmembrane glycoprotein)
- COL9A2 (collagen type IX alpha 2 chain)
- ADRB2 (adrenoceptor beta 2)
- MYBBP1A (MYB binding protein 1a)
- KDM5D (lysine demethylase 5D)
- LYPLA1-TCEA1 (LYPLA1-TCEA1 readthrough)
- FBXO46 (F-box protein 46)
- B4GALT4 (beta-1,4-galactosyltransferase 4)
- NLRX1 (NLR family member X1)
- ZFPM1 (zinc finger protein, FOG family member 1)
- PDGFA (platelet derived growth factor subunit A)
- TMEM268 (transmembrane protein 268)
- TARS1 (threonyl-tRNA synthetase 1)
- ATF3 (activating transcription factor 3)
- TIMM44 (translocase of inner mitochondrial membrane 44)
- CMTR1 (cap methyltransferase 1)
- LONP1 (lon peptidase 1, mitochondrial)
- RCN1 (reticulocalbin 1)
- TPBG (trophoblast glycoprotein)
- TFF2 (trefoil factor 2)
- COG4 (component of oligomeric golgi complex 4)
- SYNE2 (spectrin repeat containing nuclear envelope protein 2)
- CSRP1 (cysteine and glycine rich protein 1)
- CAMTA2 (calmodulin binding transcription activator 2)
- NFE2L1 (NFE2 like bZIP transcription factor 1)
- SPAG7 (sperm associated antigen 7)
- YIPF1 (Yip1 domain family member 1)
- F3 (coagulation factor III, tissue factor)
- RAB4B (RAB4B, member RAS oncogene family)

Decreased expression (149):
CYCS, MSMO1, PSRC1, DSG2, HMGCS1, UBE2C, CCNB2, S100A4, SCYL3, KIF20A, NUP85, MRPS7, HOXA5, HMGCR, CCNB1, TOP2A, NCAPD2, BIRC5, PLK1, CBX3, SUMO4, INSIG1, BZW2, DCAF6, CDC20,
HSPA8, KCTD2, PRCP, ASPM, TEX10, ZMYM1, H2BC12, UQCR10, GEMIN6, KPNA2, HSPA1A, NUSAP1, ATP5PD, TIMM8A, ZNF557, NSDHL, SMIM8, ZSCAN5A, DEPDC1, KIF18A, NEIL3, ZNF274, IARS2, RPA3, NOL11,
C1GALT1C1, BCCIP, HACD3, PCOLCE2, LSM6, CCNA2, PGM1, AURKA, TUBA4A, EID1, SESN1, H2BC9, SLC25A5, HSD17B11, SGMS1, CDC25C, CBR1, IDI1, KIF14, ANXA2, HSD17B7, SH3D19, SPC25, UGP2, STMN1,
SOCS5, GRB2, MRPS17, PBK, MAD2L1, RPS5, ASCC3, PGK1, HMMR, BLMH, HSPE1, GRWD1, NEK2, ARHGAP11A, PPA1, OSGEPL1, RNF115, XRCC6, CALCRL, TMEM168, ZBED8, CTNNAL1, GMNN, HOXA4, CENPI,
HNRNPF, CDKAL1, KIFBP, DARS2, TRIM9, PSMA2, ADI1, KIAA0586, ZNF184, ELOVL6, LBR, WDR76, LAMTOR3, FPGS, H2AC4, CDCA3, SDHAF3, H2BC4, PALS2, SAP30BP, HTD2, TIMP1, NT5DC2, PRC1, ILF2,
PEX2, PIMREG, CDKN3, HDAC2, ITGAE, CDK1, TUBA1B, FASTKD3, MNAT1, COXFA4, TTC33, YKT6, DDX1, H2AC25, GJD3, MRPL58, GPR162, H1-2, TMA16, PTK2, CCNF, AIFM1, NUS1, EIF4A3
